Organism: Homo sapiens
Source: Enrichr library LINCS L1000 Chem Pert
Set type: genes differentially expressed after treatment with a drug or compound
Resource: https://clue.io/

Up-regulated or higher (160):
ACTB, ATP6V0A1, SRCAP, ALDH4A1, PIN1P1, SYTL2, CARMIL1, CTSB, DTX2, PAK4, CAPN9, TCP10L, NAV2, ATF1, ATF4, GNAI3, HOXB8, NEU2, CYLD, ISYNA1, OGFRL1, CD8B, ATXN2L, GTPBP8, SNX6,
PLS1, ZNF813, HESX1, DDX31, FPR2, CD163, APOOL, AGRN, ZNF329, PRKCI, IFI44L, F7, BHLHE40, CDK13, DHX9, HNRNPH3, KLHL22, TCERG1, ZNF132, ANXA2P2, DECR2, AKAP13, IGFBP1, KIAA0509, LHCGR,
RELB, AKR1C3, ALDH7A1, IMPDH1, AFF1, DNASE2, ARIH1, KCNH6, ATP2A3, ARID4B, BACE2, CCDC144A, ANAPC5, AP2B1, GTF3C2, IL1R1, IGF1R, DHRS7, ARHGEF18, KLHL26, ALG12, KRT5, NRG1, ITGB6, CRYGC,
ZNF821, PIGB, FLAD1, COPS7B, CHRNA4, PGGHG, ZWILCH, ENPP1, DENR, H2BC8, PPP2R5D, CALHM2, CIB2, ADSL, CDC14B, PPIE, GP9, ACOX1, BCAR3, DKFZP434A062, DLEC1, BBIP1, MEAK7, ACAT2, ABL1,
COX7B, ANXA11, BCLAF1, IL17RC, IL27RA, LOX, PPP1R7, ATP5MJ, CLDN18, HFE, DICER1, TMEM230, ITGB5, DCAF11, KCNMA1, ID2, MIF, ATP6AP2, BLOC1S1, BCAS3, APBB2, IQGAP1, GABBR1, CLEC11A, CDC40,
CCL18, ZWINT, C5, APOE, FZD9, ALOX5AP, CRYGB, CLCNKB, FZD1, STK38L, INF2, CHRNA2, COPZ1, ING1, ABR, TBC1D31, CDK8, ANK2, CCL22, PROM1, H4C6, DOCK2, COX7A2, ALDH9A1, C1D,
DLGAP2, HLA-DRA, AOC2, NRXN2, PPFIBP2, AMACR, COPS8, FUBP1, SLC25A13, NTRK2

Down-regulated or lower (35):
- XPNPEP1 (X-prolyl aminopeptidase 1)
- CTBS (chitobiase)
- EPB41L1 (erythrocyte membrane protein band 4.1 like 1)
- PEX5 (peroxisomal biogenesis factor 5)
- ZYX (zyxin)
- EXTL3 (exostosin like glycosyltransferase 3)
- IFNA2 (interferon alpha 2)
- NRAS (NRAS proto-oncogene, GTPase)
- PIK3C3 (phosphatidylinositol 3-kinase catalytic subunit type 3)
- BBS4 (Bardet-Biedl syndrome 4)
- SPDL1 (spindle apparatus coiled-coil protein 1)
- BLTP2 (bridge-like lipid transfer protein family member 2)
- BHLHE41 (basic helix-loop-helix family member e41)
- RPS6KA1 (ribosomal protein S6 kinase A1)
- AOAH (acyloxyacyl hydrolase)
- FBXL18 (F-box and leucine rich repeat protein 18)
- HTR3A (5-hydroxytryptamine receptor 3A)
- ZZEF1 (zinc finger ZZ-type and EF-hand domain containing 1)
- SMNDC1 (survival motor neuron domain containing 1)
- ENAH (ENAH actin regulator)
- SPEN (spen family transcriptional repressor)
- TIMM9 (translocase of inner mitochondrial membrane 9)
- RPIA (ribose 5-phosphate isomerase A)
- ZSCAN12 (zinc finger and SCAN domain containing 12)
- DPP6 (dipeptidyl peptidase like 6)
- TRMT13 (tRNA methyltransferase 13)
- SESN1 (sestrin 1)
- AGL (amylo-alpha-1,6-glucosidase and 4-alpha-glucanotransferase)
- MRPL19 (mitochondrial ribosomal protein L19)
- AHSP (alpha hemoglobin stabilizing protein)
- PSMB1 (proteasome 20S subunit beta 1)
- ACRV1 (acrosomal vesicle protein 1)
- PAK6 (p21 (RAC1) activated kinase 6)
- ZSCAN16 (zinc finger and SCAN domain containing 16)
- LRRC15 (leucine rich repeat containing 15)

Gene list: CPC006 THP1 6H-BRD-K53903639-80.0
